# Lipopolysaccharide 11970143 mouse GSE367 sample 3656

Organism: Mus musculus
Source: Enrichr library Drug Perturbations from GEO
Set type: genes differentially expressed after treatment with a drug or compound
Resource: http://www.ncbi.nlm.nih.gov/geo/

Up-regulated or higher (309):
2610042L04Rik, Acot13, Actr2, Actr3, Acyp2, Ahcyl1, Aldh1a1, Ap1ar, Ap3s1, Aqp4, Arl5a, Atp5mj, Atp5pb, Atp5pf, Atp6v1a, AW549877, Azin1, Bcl2l2, Bpnt2, Ca4, Cacybp, Calm2, Capn1, Capza1, Capza2,
Casq1, Ccni, Cd4, Cdc50a, Cenpa, Cetn3, Chchd3, Chtop, Clk1, Cntn1, Cog6, Cops9, Cox6a1, Cox6c, Cox7a2, Cox7a2l, Cox7c, Coxfa4, Cps1, Csde1, Cst3, Cyb5a, Daglb, Dhx36, Dnaaf10,
Dnaja1, Dnajb9, Dnm1l, Dynll1, Eef1a1, Ei24, Eid1, Eif3e, Eif3m, Eif4a2, Eif4h, Eif5, Elavl2, Eln, Elovl1, Eps15, Eri2, Etv1, Fabp7, Fkbp3, Fth1, Gabrb1, Gap43, Gatm, Gdap1,
Glrb, Glrx3, Cycs, Gm10845, Gm11353, Gm14326, Gm15772, GM19558, Gm2889, Gm2897, Gm4354, Gm6570, Golga7, Gpm6b, Gpr3, Gpx4, Gria2, Gstm5, Guk1, H2ac6, H2az1, H3c14, Hbb-b1, Hbb-b2, Hif1a,
Hint1, Hk1, Hmgn1, Hsp90aa1, Hsp90b1, Hspe1, Htr3a, Hycc2, Hypk, Id2, Idi1, Ireb2, Itfg1, Itgb1, Kif5b, Kitl, Krt36, Dld, Lgalsl, Lin7c, LOC674800, Lrrc58, Ltap1, Marchf7, Matr3,
Pcm1, Mbnl1, Mc3r, Med22, Med27, Mff, Micos13, Mobp, Morf4l1, Mpc2, Mrpl27, Mrps33, Mt2, Mtpn, Myl12b, Ndrg2, Ndufa13, Ndufa2, Ndufb11, Ndufb9, Ndufv2, Nek7, Npm1, Nup107, Omt2b,
Pafah1b1, Paip2, Pcnp, Pdcd5, Pdcl3, Peg3, Pfdn2, Pigs, Pkia, Plekha1, Plp1, Pold2, Ppp1cb, Prdx1, Prdx5, Psma2, Psma3, Psma6, Psmc6, Ptma, Ptp4a1, Ptp4a2, Ptpru, Pum2, Pura,
Pus1, Pvalb, Qdpr, Qki, Rab18, Rab28, Rab5a, Rack1, Ramac, Ramp1, Rbm3, Rbm39, Rbx1, Rc3h2, Rnf11, Rnf7, Ro60, Romo1, Rpl10, Rpl12-ps1, Rpl13, Rpl13a, Rpl14, Rpl18, Rpl19,
Rpl21, Rpl23a, Rpl27a, Rpl3, Rpl34, Rpl41, Rpl5, Rpl6, Rpl7, Rpl8, Rplp0, Rplp1, Rps10, Rps11, Rps16-ps2, Rps18-ps6, Rps19, Rps2, Rps23, Rps24, Rps25, Rps27a, Rps3, Rps3a1, Rps5,
Rps7, Rtn4, S100b, Sacm1l, Sar1b, Sat1, Scx, Sdc4, Sdhaf1, Sdhb, Sdhd, Selenof, Selenot, Septin7, Serinc1, Serpini1, Set, Sf3a2, Sf3b6, Sgk1, Sh3bgrl, Sh3bp1, Shkbp1, Skp1, Slc12a2,
Slc25a36, Slc25a4, Snrp1c-ps2, Snrpd2, Sptssa, Srp9, Srpk1, Srpk3, Srsf11, Ssb, St8sia2, St8sia4, Steep1, Strn3, Stx4a, Stx7, STXBP3A, Sucla2, Sumo1, Surf4, Syt4, Tceal9, Tcf4, Tcp11, Tff3,
Tia1, Tlcd4, Tmed7, Tmsb4x, Tnks2, Tpt1, Ttc14, Ttc33, Tulp1, Uba3, Ube2d3, Ube2e1, Ube3a, Uqcrb, Uqcrh, Use1, Uts2r, Vbp1, Vmp1, Vps29, Vps35, Vti1b, Wdr75, Xpo1, Ybx1,
Ythdf3, Zcrb1, Zfand6, Zfp207, Zfp292, Zfp322a, Zfr, Znhit2, Zranb2

Down-regulated or lower (291):
2510022D24Rik, Aatk, Aco2, Actb, Actg1, Actg2, Adcy2, Adprh, Agrn, Akirin2, Akr1a1, Aldoa, Aldoc, Anxa5, Ap3d1, Apoe, App, Arf1, Arhgdia, Arhgdib, Arpc2, Asns, Atg5lrt, Atg7, Atp1b3,
Atp5f1a, Atp5f1c, Atp5if1, Atp5mk, Atp5po, Atp6v0c, Atp6v0d1, Atp6v0e2, Atp6v1b2, Atp6v1c1, Atp6v1e1, B2m, Basp1, BC004004, Bcap31, Camk2b, Ccnd2, Ccndbp1, Cct7, Cd200, Chchd10, Chgb, Chrd, Ckb, Clptm1,
Clu, Cmip, Col4a2, Cops4, Cops8, Cox5b, Cpe, Cs, Csf1r-ps, Csf3, Ctdsp2, Cyfip2, Cyp8b1, Cyth2, Dad1, Degs1, Dhrs1, Dipk1b, Dnm1, Dstn, Dusp8, Eef1a2, Eif1, Eif1b, Eif3c,
Elob, Emc10, Eno1b, Eno2, Epn1, Fads1, Fam20c, Fcgr3, Fh1, Fkbp1a, Flii, Fscn1, Fto, Gaa, Gabbr1, Gad1, Gapdh, Gdf1, Gdi1, Git1, Gm10126, Gm4983, Gm9222, Gnai2, Gnas,
Gng3, Gpi1, Grina, Gsk3a, Gstm1, Gstp1, Hba-a1, Hba-a2, Hba-ps3, Hcfc1r1, Hcrt, Herc1, Hgs, Hpcal1, Hsp90ab1, Hspa8, Htt, Igsf8, Ina, Inpp5a, Itm2b, Itpk1, Jph3, Jund, Krt6b,
Krt86, Krtap3-3, Lamp1, Lancl1, Ldhb, Lep, Lrp1, Ly6e, Lypla2, Maged1, Mapt, Mdh2, Mef2d, Mfge8, Mrfap1, Ms4a1, Mt1, Mag, Mtch1, Myadm, Naxe, Ncdn, Ncor2, Ndn, Ndrg4,
Ndufa3, Ndufa5, Ndufb5, Ndufs3, Ndufv1, Nedd4, Ngef, Nipsnap2, Nisch, Nomo1, Nptn, Ntsr2, Ogdh, Or13e8, Osbpl5, Oxt, Pacsin1, Pcbp1, Pcp4, Pcsk1n, Pde1b, Pebp1, Penk, Pex14, Pfkm,
Pgam1, Pgk1, Pgm2, Pigt, Pja1, Pkm, Plekhb2, Plk3, Pnkd, Pnrc1, Polr2g, Polr2l, Ppa1, Ppid, Ppp2r1a, Ppp6r3, Prepl, Mbp, Prkacb, Prkar1a, Prkar1b, Prkcd, Prnp, Ptgds, Ptms,
Ptov1, Rab11b, Rac1, Rap1gap, Rap1gds1, Rbbp7, Resp18, Retreg2, Rhob, Cck, Rnasek, Rnf10, Rnf208, Rpl28, Rps28, Rps6, Rtn1, Rtn3, Samd10, Saraf, Scamp3, Scd2, Scg2, Scg3, Scn1b,
Septin5, Sf3b2, Slc22a17, Slc25a11, Slc32a1, Slc35b1, Slc3a2, Slc6a1, Snap47, Sncb, Snrpb, Snx3, Snx9, Sod1, Sparcl1, Spats2, Spock2, Sprr1b, Sprr2g, Sptan1, Sptbn1, Sqstm1, Srebf1, Srsf2, Stmn1,
Stmn2, Stxbp1, Tff1, Thra, Thy1, Tmem176b, Tmem259, Tnfaip2, Tnfsf12, Trdv2-2, Tro, Tspan7, Tspo, Tspyl4, Tuba1a, Tuba1b, Tuba1c, Tubb2a, Tubb3, Tubb4a, Tubb5, Tubb6, Txnrd3, U2af2, Uba1,
Ubap2, Ubb, Ubc, Ubqln2, Uchl1, Uqcr10, Vamp2, Vps28, Wbp2, Ywhab, Ywhag, Ywhah, Ywhaq, Zmiz2, Znhit1, Zwint

Study: GSE367
